Organism: Mus musculus
Source: Enrichr library Gene Perturbations from GEO
Set type: genes differentially expressed after knockdown, knockout, mutation or overexpression of the named gene
Resource: http://www.ncbi.nlm.nih.gov/geo/

Up-regulated or higher (140):
- Slitrk6 (SLIT and NTRK-like family, member 6)
- T (brachyury, T-box transcription factor T)
- Igdcc3 (immunoglobulin superfamily, DCC subclass, member 3)
- Greb1l (growth regulation by estrogen in breast cancer-like)
- Phf6 (PHD finger protein 6)
- Mir219a-2 (microRNA 219a-2)
- Tfap2b (transcription factor AP-2 beta)
- Gsx1 (GS homeobox 1)
- Phox2b (paired-like homeobox 2b)
- Gtf3c6 (general transcription factor IIIC, polypeptide 6, alpha)
- Far2 (fatty acyl CoA reductase 2)
- Tnfrsf19 (tumor necrosis factor receptor superfamily, member 19)
- Vmn1r111 (vomeronasal 1 receptor 111)
- Glra1 (glycine receptor, alpha 1 subunit)
- Ptn (pleiotrophin)
- Unc5c (unc-5 netrin receptor C)
- Chrna3 (cholinergic receptor, nicotinic, alpha polypeptide 3)
- Vmn1r93 (vomeronasal 1 receptor 93)
- Fndc3c1 (fibronectin type III domain containing 3C1)
- Gm10670 (predicted gene 10670)
- Insl6 (insulin-like 6)
- Slc44a5 (solute carrier family 44, member 5)
- Dnmt3b (DNA methyltransferase 3B)
- Crabp1 (cellular retinoic acid binding protein I)
- Vmn1r157 (vomeronasal 1 receptor 157)
- Trh (thyrotropin releasing hormone)
- Gm20831 (predicted gene, 20831)
- Bche (butyrylcholinesterase)
- Mfsd2a (MFSD2 lysolipid transporter A, lysophospholipid)
- Gm20865 (predicted gene, 20865)
- Usp51 (ubiquitin specific protease 51)
- Adgrv1 (adhesion G protein-coupled receptor V1)
- LOC102634490
- Jam3 (junction adhesion molecule 3)
- Pax3 (paired box 3)
- Srsy (serine-rich, secreted, Y-linked)
- Epha7 (Eph receptor A7)
- Mir302a (microRNA 302a)
- Palmd (palmdelphin)
- Abcd2 (ATP-binding cassette, sub-family D member 2)
- Dtx4 (deltex 4, E3 ubiquitin ligase)
- Or52s1b (olfactory receptor family 52 subfamily S member 1B)
- Cbx2 (chromobox 2)
- Fads2b (fatty acid desaturase 2B)
- Fam111a (family with sequence similarity 111, member A)
- Pclaf (PCNA clamp associated factor)
- Vrtn (vertebrae development associated)
- Mir19b-2 (microRNA 19b-2)
- Mir363 (microRNA 363)
- Nhlh2 (nescient helix loop helix 2)
- B130024G19Rik (RIKEN cDNA B130024G19 gene)
- Mir19b-1 (microRNA 19b-1)
- Mir92-1 (microRNA 92-1)
- Prtg (protogenin)
- Wnt1 (WNT family member 1)
- Fbxo16 (F-box protein 16)
- Id2 (inhibitor of DNA binding 2)
- Cyp26b1 (cytochrome P450, family 26, subfamily b, polypeptide 1)
- Lhpp (phospholysine phosphohistidine inorganic pyrophosphate phosphatase)
- Actc1 (actin, alpha, cardiac muscle 1)
- Dll1 (delta like canonical Notch ligand 1)
- Btbd35f5 (BTB domain containing 35, family member 5)
- Efnb2 (ephrin B2)
- Cenpq (centromere protein Q)
- Sfrp2 (secreted frizzled-related protein 2)
- Angpt1 (angiopoietin 1)
- Olig3 (oligodendrocyte transcription factor 3)
- Pcdh18 (protocadherin 18)
- Cd59a (CD59a antigen)
- Eif1ad6 (eukaryotic translation initiation factor 1A domain containing 6)
- Aqp8 (aquaporin 8)
- Map7d3 (MAP7 domain containing 3)
- Lin28a (lin-28 homolog A)
- Gbe1 (1,4-alpha-glucan branching enzyme 1)
- Foxi3 (forkhead box I3)
- Kif21a (kinesin family member 21A)
- Mir302c (microRNA 302c)
- Gm20747 (predicted gene, 20747)
- Gm14403 (predicted gene 14403)
- Dcc (DCC netrin 1 receptor)
- Efemp1 (epidermal growth factor-containing fibulin-like extracellular matrix protein 1)
- Clca1 (chloride channel accessory 1)
- Nmral1 (NmrA-like family domain containing 1)
- Gli3 (GLI-Kruppel family member GLI3)
- Mir18 (microRNA 18)
- Mir181b-2 (microRNA 181b-2)
- Ctxn3 (cortexin 3)
- Boc (BOC cell adhesion associated, oncogene regulated)
- Eef1akmt1 (EEF1A alpha lysine methyltransferase 1)
- Vmn1r114 (vomeronasal 1 receptor 114)
- Nhlh1 (nescient helix loop helix 1)
- Neurod4 (neurogenic differentiation 4)
- Cap2 (cyclase associated actin cytoskeleton regulatory protein 2)
- Crabp2 (cellular retinoic acid binding protein II)
- Zfp345 (zinc finger protein 345)
- Cxcr4 (C-X-C motif chemokine receptor 4)
- Spsb4 (splA/ryanodine receptor domain and SOCS box containing 4)
- Pim2 (Pim2, proto-oncogene, serine/threonine kinase)
- Vaultrc5 (vault RNA component 5)
- Crispld1 (cysteine-rich secretory protein LCCL domain containing 1)
- Zfp946 (zinc finger protein 946)
- Zc3h12c (zinc finger CCCH type containing 12C)
- Pantr1 (POU domain, class 3, transcription factor 3 adjacent noncoding transcript 1)
- Mir17hg (Mir17 host gene (non-protein coding))
- Mir367 (microRNA 367)
- Ppp1r17 (protein phosphatase 1, regulatory subunit 17)
- Akr1b8 (aldo-keto reductase family 1, member B8)
- Gja1 (gap junction protein, alpha 1)
- Nckap5 (NCK-associated protein 5)
- Radx (RPA1 related single stranded DNA binding protein, X-linked)
- Itga8 (integrin alpha 8)
- Skida1 (SKI/DACH domain containing 1)
- Rln1 (relaxin 1)
- Lpar4 (lysophosphatidic acid receptor 4)
- Lin28b (lin-28 homolog B)
- Mcoln3 (mucolipin 3)
- Mir19a (microRNA 19a)
- Msx3 (msh homeobox 3)
- Fzd3 (frizzled class receptor 3)
- Prex2 (phosphatidylinositol-3,4,5-trisphosphate-dependent Rac exchange factor 2)
- Cxcl15 (C-X-C motif chemokine ligand 15)
- Nefm (neurofilament, medium polypeptide)
- Plch1 (phospholipase C, eta 1)
- Btbd35f12 (BTB domain containing 35, family member 12)
- S100g (S100 calcium binding protein G)
- GMCL1L
- Fgf15 (fibroblast growth factor 15)
- Moxd1 (monooxygenase, DBH-like 1)
- Rspo3 (R-spondin 3)
- Polq (polymerase (DNA directed), theta)
- Mir302d (microRNA 302d)
- Kcnj3 (potassium inwardly-rectifying channel, subfamily J, member 3)
- Irx5 (Iroquois homeobox 5)
- Zbtb16 (zinc finger and BTB domain containing 16)
- Lix1 (limb and CNS expressed 1)
- Fzd10 (frizzled class receptor 10)
- Fst (follistatin)
- Greb1 (gene regulated by estrogen in breast cancer protein)
- Mir302b (microRNA 302b)
- Vmn1r152 (vomeronasal 1 receptor 152)

Down-regulated or lower (460):
1700013H16Rik, 1700018B24Rik, 4933427D06Rik, 9330132A10Rik, Ablim3, Actl6b, Adap1, Adcy8, Adcyap1r1, Adgrb3, Adgrg1, Agap2, AI593442, Ajap1, Akap6, Akr1c19, Aldh1l1, Aldh1l2, Aldoc, Aloxe3, Amy1, Ankrd1, Anks1b, Anxa10, Apba1,
Apc2, Aplp1, Arfgef3, Arhgap20, Arhgef4, Arl14epl, Astn1, Asz1, Atcay, Atp1a2, Atp1a3, Atp1b1, Atp1b2, Atp2b4, Atp9a, AU018091, B3gat1, Bcan, Bcl3, Bgn, Bhlhe40, Bpifb1, Brinp1, Ca10, Cacna1e,
Cacna1h, Cacna2d3, Cacnb4, Cacng2, Cacng3, Cacng4, Cadm2, Cadm3, Calcoco2, Caly, Camk2b, Camk2d, Camk2n1, Camta1, Capn5, Ccdc152, Ccdc73, Ccn1, Cd200, Cd68, Cdh13, Cdh3, Cdh8, Cdk5r1, Cdr1os,
Cdyl2, Celf4, Celf5, Cfap144, Chgb, Chl1, Chodl, Ckb, Cldn18, Cltb, Cnih2, Cntn1, Cntn4, Cpe, Cpt1a, Csdc2, Cspg5, Ctse, Cym, Cpn1, Dact1, Dazl, Dcn, Dglucy, Disp2,
Dlg2, Dlg4, Dmrtc1c2, Dnajc6, Dner, Dnm1, Dnm3, Dnmt3l, Dock3, Dppa3, Dscam, Dtx1, Dusp15, Dusp8, Efhc2, Eif2s3y, Elapor1, Elavl3, Elf3, Elmod1, Eno2, Epb41l1, Ephx1, Erbb3, Faim2,
Fam234b, Fgb, Fgf11, Fgf4, Fndc1, Frmpd3, Fry, Fstl5, Fthl17e, Gabbr2, Gabra2, Gabra3, Gabrb1, Gabrb3, Gabrg2, Gabrg3, Gadd45b, Galnt17, Galnt6, Gas6, Gcg, Gcnt2, Gdap1, Gdap1l1, Gfap,
Gfpt2, Gfra2, Gjb3, Glra2, Gm15085, Gm5424, Gnal, Gnao1, Gng3, Got1l1, Gpm6a, Grhl3, Gria1, Gria2, Grin1, Grin2b, Grin3a, Grm3, Grm5, Grm7, Gsdmc3, Gstp1, Gstp2, H19, Hhip,
Hormad1, Hormad2, Hoxa3, Hoxa5, Hoxa6, Hoxb3, Hoxb5, Hoxb6, Hoxb8, Hoxb9, Hoxc4, Hoxc5, Hoxc6, Hoxc8, Hoxd3, Hoxd4, Hoxd8, Hpcal4, Hs3st5, Hspb1, Htr2c, Htra1, Igfbp5, Igfbp7, Igsf21,
Inpp5d, Iqsec3, Islr, Itga3, Itgb6, Jund, Kcnd2, Kcnh7, Kcnip1, Kcnk9, Kcnma1, Kif21b, Kif5a, Kndc1, L1cam, Lamc2, Laptm5, Lgals3bp, Lgi1, Lhfpl3, Lin7a, Lmo3, Lonrf2, Lpin1, Lrfn5,
Lrrc4c, Lrrc7, Lrrtm2, Lsamp, Mab21l2, Mael, Magi2, Map6, Mapt, Marchf4, Mc5r, Mdga2, Mgp, Mir10a, Mir10b, Mir137, Mir675, Mmrn2, Morc1, Mras, Mreg, Mtss2, Muc1, Muc5ac, Myo16,
Myt1l, Nap1l5, Nav3, Ncam1, Ncam2, Ncan, Necab1, Nedd4l, Negr1, Nell2, Neurod6, Nfib, Nkain2, Nlgn3, Nlrp4a, Nr1d1, Nrbp2, Nrg3, Nrp1, Nrxn3, Nsg1, Nsg2, Ntm, Ntrk2, Nxph1,
Nyap2, Olfm3, Olig1, Olig2, Opcml, Osmr, Pak3, Parm1, Pcdh11x, Pcdh15, Pcdhb2, Pcdhb3, Pcdhb9, Pclo, Pcp4, Pcp4l1, Pcsk1n, Pcsk2, Pdk4, Pecam1, Peg3, Pierce1, Pim1, Pkia, Plac8,
Plcb1, Plet1, Plppr1, Plppr4, Plppr5, Pltp, Plxna4, Pnck, Pnma8b, Postn, Ppargc1a, Ppfia2, Ppp2r2b, Ppp2r2c, Pramel13, Pramel3a, Prdm1, Prelp, Prkar1b, Prnp, Prss42, Psd2, Ptp4a3, Ptprb, Ptprz1,
Rab3a, Rab3c, Rab6b, Ralyl, Rbfox1, Rbfox3, Rbm44, Rcan2, Rec114, Reln, Rgs7, Rhoj, Rhox5, Ripor2, Rit2, Zfp36, Robo2, Rpl39l, Rtn1, Rundc3a, Runx1t1, Ryr2, Scg2, Scg3, Scml2,
Scn1a, Scn2a, Scn3a, Scn3b, Sdc4, Septin5, Serpina3m, Serpina3n, Serpinb6b, Sez6, Sez6l2, Sh2d3c, Shank1, Shc3, Shh, Shisa6, Shisa7, Sik1, Six1, Slc12a5, Slc14a1, Slc16a7, Slc25a18, Slc41a1, Slc4a10,
Slc6a1, Slc6a11, Slc7a14, Slco4c1, Slit1, Slitrk1, Slitrk3, Smc1b, Snap25, Snap91, Snhg11, Snord115, Sohlh2, Sparcl1, Sphkap, Spock3, Spon1, Sprr1a, Stac2, Stag3, Stk32a, Stmn4, Stx1b, Susd2, Sv2a,
Sv2b, Sv2c, Syn1, Syn2, Syn3, Syp, Syt1, Syt10, Syt4, Tac1, Tacr1, Tafa1, Tagln2, Tanc2, Tcerg1l, Tcl1, Tenm1, Tfap2c, Tff1, Tff2, Tgm2, Thbs2, Timm8a2, Timp4, Tinagl1,
Tlcd3b, Tle5, Tmem130, Tmem145, Tmem176a, Tmem176b, Tmem178b, Tmem255a, Tnr, Tns4, Trank1, Trgv6, Trim67, Tshz1, Tshz2, Tshz3, Ttll6, Ttyh1, Tuba3b, Tubb2a, Ube2ql1, Unc79, Usp26, Usp29, Vsig1,
Vsnl1, Vtn, Wfdc2, Xlr3b, Xlr5a, Zc3h6, Zcchc12, Zfp750, Zfp9, Zim1

Set: Prmt8 KD mouse GSE47214 sample 1708
Study: GSE47214
